Set: NEUROD1_Deficiency_GDS3000_612_mouse_Pineal glands of neonates
Species: Mus musculus (genes given as human orthologs)
Database: Harmonizome dataset GEO Signatures of Differentially Expressed Genes for Gene Perturbations
Study: GDS3000
Link: http://www.ncbi.nlm.nih.gov/geo/query/acc.cgi?acc=GDS3000
Set type: gene perturbation
Association: gene-gene associations by differential expression of gene A following perturbation of gene B
Measurement: gene expression by microarray

Increased expression (300):
ELMO2, ZFAND2B, SPRY3, PRSS46P, STIMATE-MUSTN1, H4C12, ANAPC13, WARS1, CCL3L3, IL1RAPL2, ENTPD3, SETD6, KLHL33, SSMEM1, MARCHF11, TCEANC, TF, TAMM41, DLGAP2, CD83, RPS10, KRTAP4-3, LMOD1, MDGA1, GSTK1,
CARF, FBXL13, CDH7, UBE2D4, ETNPPL, HARBI1, GNL3, ALPK1, SOS1, DCHS1, GPR151, RYR3, AGAP2, MDH1B, FSTL5, CACNG1, IL22RA2, NPY2R, RAI2, CCR3, CD151, HAPLN3, DNAJB13, BIRC2, LCAT,
DHX34, VEPH1, HSPB9, TMEM53, ATP6V0D2, PLAAT5, GJA10, VKORC1L1, CYTL1, GAS2L2, LOC102723899, SHARPIN, SNRPD3, CRYGS, GIGYF1, SLC6A3, IQCF1, FUT7, RSF1, ESR1, NKX3-2, HOPX, B3GNT3, KRT19, NEUROD6,
EXPH5, TMEM219, AMOT, LOC102723903, RACGAP1, UPK3A, CCR8, TNR, IQCF5, GPR149, MYMK, PARP16, MARCHF7, GBX1, SURF6, MMP11, DNAAF6, ALOX5, CLDN8, ASB18, ZMYM5, LRRC8C, DENND4A, PRICKLE2, BAP1,
NXPH2, LRTM2, KCTD11, HSH2D, OMD, PAX5, SELP, CCIN, MFAP4, PLAC8L1, RESP18, FAM50B, TMEM67, CNIH3, FAM20A, SAPCD1, KRT36, UMOD, LEP, SPO11, CST11, PNKP, HSF2, C8B, SLC19A3,
DDI1, NAA16, BANF1, FHAD1, ID3, CAPNS1, EXOC1, SAP130, CCL1, TBX2, ALPK2, LRRC63, ECI2, DNAH12, SPMIP9, RNF133, SLC26A5, CYP2C8, GLIPR1L1, TACSTD2, MAGT1, FDXR, CHRNA4, NECTIN2, AIP,
GPR87, GPX3, ADCY3, MEF2D, NR3C1, HRH4, CYB5R5, B3GLCT, GP9, CST9L, LYZL1, LOC101928761, ARHGAP1, CPNE7, SMIM23, RASSF9, ZFP42, PRKAG1, TMEM127, LMCD1, ZNF7, APOC2, HACD4, DDX50, FBXW4,
EDN1, LTA, CYP2R1, SLC22A3, CD81, PAQR8, CATSPERZ, TM4SF5, SOSTDC1, HIGD1B, KRT73, TTC38, HOXD11, INHBC, CCDC146, ACBD5, KRT20, HOXC9, TRIM67, SLC30A6, TEX14, C9, STXBP4, REG1A, XPNPEP1,
ANKRD55, CDO1, PFKFB1, GRIA2, ACTRT1, HPS1, GFM1, ZNF536, SPARC, CYP11B2, SFRP1, ACTRT2, PRAMEF12, PNMA3, PPP6R3, CCL22, FABP2, ANKRD9, DDN, SLC6A4, COL19A1, ZNF541, H2AX, MRPL13, ADAR,
SAXO4, PAM, DNMT3L, PMFBP1, KLF15, FBXL17, ANG, ABCG8, APEX2, HAVCR2, PIAS2, SERPINA9, MCOLN1, COX4I2, TRPM3, ITGB1BP2, CATSPERQ, LRRIQ4, TBR1, PRKAR1B, ABCD4, ACCSL, GK, TMBIM6, SCO2,
TSSK6, MYRFL, SIRAL2, GARIN4, ABHD6, MUSTN1, ART4, SATB2, SLC17A2, KIF7, ITGB4, CNKSR1, SERTM1, ACTR8, HDC, NCAPH2, VWA2, APOL2, IL23A, LTB, OR4E2, SERPINB2, GUCA2B, CD226, CCDC62,
SH2D4B, TMEM232, PSMD10, SERPINF2, PROP1, LHCGR, EFCAB3, TFPI, MAP4K1, ZDHHC18, DMRTA2, BACE1, DPP6, FOXD3, LPAR3, LYRM1, NDST3, SLC44A4, FBH1, G6PC1, SNRNP27, NPC1L1, KCNK13, IL12RB2, USP49

Decreased expression (166):
ABCC6 ACAD11 ADA AMMECR1 ATP13A3 ATP6V0A4 ATP8B1 AZGP1 B4GALT7 BHMT2 BLVRB BTBD17 CAPNS2 CARMIL1 CCDC160 CCL24 CCNY CD177 CD274 CENPM CENPW CEP78 CER1 CERKL CLTRN
COL9A3 COQ2 CPEB3 CRABP2 DAGLB DCLRE1B DCN DDRGK1 DICER1 DRC2 DYSF EN2 FAM107B FAM110B FAM170A FAM53C FBXO36 FGD1 FGF2 FNBP4 GATAD2A GCC2 GIPR GLB1L3 GOLGA3
GPATCH8 GPC3 GSTA3 GSTA5 GTF2H2 H3C8 HAS3 HSF5 HSPB3 HYKK HYOU1 IFIT3 IFT20 IL13RA1 ILK INHBA IRAK1BP1 JADE1 JAK1 KHDRBS2 KIAA1614 LARS2 LIAS LMAN1L LOC729800
LRATD1 LRRC61 LSM6 MACC1 MAK MARVELD3 MEPCE MERTK MIX23 MMP7 MRAP2 MRGPRF MTAP MTERF4 MTIF3 MYSM1 NAT2 NDUFB7 NDUFS8 NEUROD1 NIBAN2 NKX3-1 NPTX1 NR0B2 OCSTAMP
OR51B6 OR52A1 OSBPL5 OTOP2 PAIP2B PHF12 PI4K2B PITPNM3 POLD3 PPL PROB1 PTPRZ1 PYROXD1 QSER1 RBM17 RC3H1 RDX REP15 RHOF RNF44 RPL4 SAMD14 SCYL2 SHISA7 SIL1
SLAMF6 SLC4A1AP SLC5A6 SLC6A14 SLC8A1 SMC6 SMCO3 SNX32 SOBP SPATA2 SPPL2B SSH3 SUMF1 SYNJ2BP SYNPO2L TEX264 TGM4 THOC1 TIMM10 TMEM106B TMEM154 TMEM94 TPD52 TRHDE TRIM15
TRIM59 TRIML1 TRNAU1AP TTC39A TXLNG UBE2D2 UBE2L6 ULK3 UROD USP38 VDAC2 VWA8 WDFY4 ZFC3H1 ZFP91 ZNF248
